Organism: Homo sapiens
Source: Harmonizome dataset CM4AI KOLF21J CRISPRi Gene Perturbation Atlas
Set type: gene perturbation
Association: gene-gene perturbation associations by differential expression of gene A following perturbation of gene B
Measurement: gene expression by RNA-seq

Increased expression (248):
HOGA1 TAPBPL PRR4 LIPH IGFBP3 HGD BAIAP2L2 TEKT5 TXNDC12 PMM2 NOL4L TMEM88 DHRS2 TP73 MBOAT4 RABL6 CC2D2B XKR3 ZNF837 CDH22 DCDC2 HACE1 SYCE3 PLPPR2 ZNF358
LRRD1 IL4I1 MYBPHL AMBP P2RY8 IL11RA PCDHB10 ZNF597 GRXCR1 ZDHHC17 TAS2R31 IZUMO1 UQCRC1 FAM187B PRB4 UPK3B PCDHA7 ELF4 HTR6 RFESD NOD2 AZGP1 ARSF PDZD9 CXorf65
SH2D7 UCP3 CSTL1 BMP8A LILRB3 OPRL1 TM4SF20 UPB1 SLC26A1 ACTG2 ZEB2 CELF6 RSPH6A SPINK1 AKR1C2 WNT3A SERPINE3 CNTNAP4 OSGIN1 GPR22 LOC124900192 EIF2S3B PCDHGA9 AVPR1B CAPN3
RIPK4 TRPC7 FRG2C TMPRSS4 PROX1 ACSL5 IGSF23 FCSK NSG2 SPACA9 LOC128125816 CATSPERH CIROZ DRC9 CPNE8-AS1 RPS21-DT LIPT2-AS1 GARIN6 TERB1 UPK3BL1 RTL9 NBPF14 ASB9 MTMR10 ALKBH5
TACR2 CCR9 HSPB6 SLC45A2 MYH15 GZMM OVOL3 CXCL14 C3orf80 C3 C6 ABHD15 NPNT IMPG1 BST1 MAGIX CLOCK GATA3 CNTN6 WDR93 ZNF680 BEST2 NPIPB7 FAM43B PAQR6
OR56A4 LCT GSTT2B GRK7 BTNL8 BTNL9 CXCR4 CXCR5 KLF5 RNASE11 CAMK2B TCEA3 DNAJB13 KRT3 PLGLB2 ERP27 ACKR3 KMO CFAP61 BOLL ZMYND12 MAGEB17 HSF5 DES DUSP26
OLFML1 SLC11A1 SPHKAP KLC3 NFKBIZ SLC6A20 SLC38A5 SLC25A34 GPR149 SERPINB3 PCSK1 LRRN4 CCDC177 GSTA1 NT5DC4 HLA-DOB CBX6 PREB PCDHGA1 SPATA45 HRCT1 GRIN3B ANKS4B ZCCHC12 KLK14
KLK11 FBXO40 ALPP NOS2 REN STOML1 MMP20 LGALS4 KLLN AIPL1 NWD2 FNBP1L TLDC2 TOMM22 PPP4R1 NR2F1 NPIPA2 LRRIQ4 CA7 ADAMTSL5 C3orf22 TMEM79 TMEM217 CD69 TTLL9
GAGE12H DPPA3 PCGF1 NUDT18 XPO4 SGK2 TTC36 PGM5 MSANTD1 FLNC MST1R TEX35 ACAN FCAR CLCNKA SLC51B ADAM20 IL10RA RTN4RL1 OR14A2 ADAM21 MMD2 CDK2 PNPT1 RBM15
YEATS4 SAMD12 LEPR CLDND1 REEP6 DGCR6L ANKRD13D CYB5D1 SLC25A44 JOSD1 PRRT2 CNTNAP2 TMEM182 DCAF11 ZNF3 SGCB SYT1 CASP2 LRRC4B ERCC8 DPY19L4 RASGRF2 PTP4A2

Decreased expression (152):
ZNF598, NFATC2, SNAP25, MYT1, GPR78, GAL, DUOX1, EHD1, RABGGTA, ZNF432, GPD1L, H2AC4, RIPPLY3, TEDC1, ZNF561, SCUBE3, SLC7A14, RASSF6, LHX1, HOMER1, MRPL41, CACNA1I, USP26, PDLIM3, SOX12,
SLC44A4, MCOLN3, ABCG4, MYL3, FNDC7, SLC16A8, SERTM1, RAVER1, GJA4, ZCWPW1, CTBS, SCN4B, LOC124904542, FAM13B, GNGT2, PRORP, SELENOS, ARMH3, PRAG1, CRACDL, ARMC7, LAMA3, MRPL34, GABRB2, PRRG4,
PEX12, FPGT, MEOX2, UQCC2, LEF1, ATF7IP2, GSR, TARS3, FBXL4, MAPT, ZFP69, ZNF404, DNAH5, GRIN3A, EIF4E1B, C22orf15, HHIPL1, CYP4Z1, SMIM10, MMP12, CD226, PHLDA3, SMIM20, SIGIRR, CEBPZ,
GRM6, TBXA2R, MCM8, WFDC13, ZDHHC11B, GPRASP1, TNNT1, CALCOCO2, VPS45, IQSEC3, MYL6, ZNF181, MSH5, SLC22A3, KLHDC8B, MESD, PPDPF, SPRED3, CHGA, ATG2A, CABIN1, SLC25A13, POLH, TNPO2, DENR,
SNX33, RSF1, S100A13, ZGRF1, FKBP3, ACBD4, HMGXB4, USP27X, PCNP, TRIM24, SDHAF1, LSM8, ERAP1, HOMER3, CBLB, ARSL, ECRG4, SP8, LOC102723564, YLPM1, RBCK1, FAM13C, BCL2L10, PDGFRL, PCDH17,
TMEM253, HCN3, RPL26, MAPDA, PRPF40B, PNMA8A, PARP1, LENG1, ST13, MCAT, PTPN2, LYPLA1, H3-3A, C6orf141, FUNDC2, THUMPD3, PRELID2, LRMDA, CEP44, NOAZFP, PIM1, GRM1, CD24, FAM184B, PIP4P2,
PPFIA2, ASAH2B

Gene set: PCF11
PCF11 cleavage and polyadenylation factor subunit.  (NCBI Entrez Gene Database, 51585)
